GSE168070_3_v_2_erbb4_mouse
Mus musculus (genes given as human orthologs), Harmonizome dataset RummaGEO Gene Perturbation Signatures

strain background c57bl/6 erbb4 floxxed (wt) bone marrow macrophage (m1) wt vs strain background c57bl/6 lysmcre/erbb4 floxxed (ko) bone marrow macrophage (m1) ko (RummaGEO, )

Study: GSE168070
Link: https://rummageo.com/term-search?q=GSE168070
Set type: gene perturbation
Association: gene-gene perturbation associations by differential expression of genes across RNA-seq samples from NCBI GEO
Measurement: gene expression by RNA-seq

Increased expression (154):
ABCC1, ADGB, ADRA1D, AGRN, AKAP13, ANKHD1, AP4E1, ARHGAP5, ARRDC4, ASH1L, ATM, ATP2B4, ATP7B, BHLHE40, CAV1, CCL22, CCND2, CCR7, CD44, CD80, CDK5R1, CFLAR, CLIC5, CPD, CPEB4,
CREB5, CRIM1, CYP51A1, CYTIP, DCSTAMP, DENND4A, DENND5A, DGKH, DMBT1, DOCK4, DST, DUSP4, ENC1, FAM107B, FAM177A1, FCGBP, FZD1, GALNT3, GPR132, GPR171, GRIP2, HAS1, HAVCR2, HCAR2, HELZ2,
HIVEP3, HMGCR, HSPA4L, HUWE1, ICOSLG, ID2, IDI1, IL12A, IL12B, IL1A, IL1B, IL23A, IL27, IL6, INHBA, INTU, IRF8, ITGA4, ITGAL, ITGAV, ITGB8, JAG1, KCNA3, KDM6B, KMT2A,
LDLR, LNPEP, LRRK2, LYPD8, LZTFL1, MAN2A1, MAP3K15, MAP3K5, MAPKBP1, MDN1, MED13, MERTK, MGA, MMP13, MOB3B, MYCBP2, NFAT5, NHSL1, NIBAN1, NIPBL, NR2C2, NR4A3, P2RY13, PANK3, PATJ,
PCDHGA11, PCNX1, PDE2A, PDGFB, PGM2L1, PLAT, PPP1R12B, PPP2R3A, PRRC2C, PRRG4, PTCH1, PTGER4, PTGS2, RAB11FIP1, RBBP8, REL, RGS9, RIMS2, RND3, RNF24, RSBN1L, RUNX2, SCN3B, SEMA6D, SH3PXD2A,
SKIL, SLAMF7, SLC15A2, SLC28A3, SLC4A7, SLC7A11, SLCO6A1, SPACA6, SPTB, SSH2, STARD4, SYNE2, TAF9, TASOR2, TGFBR1, TMEM39A, TNF, TNFAIP2, TNFSF15, TREM1, TRPS1, TSHZ1, USP48, UTP20, WSCD2,
ZFHX2, ZNF292, ZNF318, ZNF800

Decreased expression (55):
ABCG1, ACP5, ALDH1B1, ANXA6, ARHGAP27, ASB2, C3AR1, CD55, CD79B, CDKN2D, CFP, COTL1, CP, CST7, CYTH4, DPYSL2, DTX2, ENPP2, EPSTI1, FCGR1A, FCRL2, FLT3LG, GPX1, H2AC19, HDDC3,
HP, HSPA1A, IFI30, IL2RA, ISG20, KCND1, LAG3, LARS2, LAT2, LGALS1, MFSD12, MTARC2, NRXN2, PDCD1LG2, PLBD1, PLEKHO1, RAB31, S100A9, S1PR2, SCN1B, SDR39U1, SELL, SERPINB2, SH3BP1, SLC13A3,
SMCO3, SSBP4, TMEM176A, TMEM176B, TMSB10
